# SLC7A3

Organism: Homo sapiens
Source: Harmonizome dataset LINCS L1000 CMAP CRISPR Knockout Consensus Signatures
Set type: gene perturbation
Association: gene-gene associations by differential expression of gene A following perturbation of gene B
Measurement: gene expression by L1000 assay

solute carrier family 7 member 3 (NCBI Entrez Gene Database, 84889)

Increased expression (250):
RPS4Y1, TLCD3A, NFKBIE, SCNN1A, MYO5C, NVL, HOPX, PCNA, DEGS1, KDM5D, F2R, ARPP19, CTSH, CAMK2N1, PTGER3, DEFB1, BCHE, ZNF91, EIF1AY, FABP4, CALML5, EMX2, STAP2, CST6, TBC1D8,
SELENOP, F13A1, CD200, DAPK1, SERPINB9, TIMP3, TMSB15A, CILP, CRIP2, SHTN1, PRKACB, ASPN, LTF, TMEM230, MFAP5, EGR2, PCLAF, TYMS, DNAJA3, KHDRBS3, CLEC11A, CA2, WT1, CXCL10, RBPJ,
CP, PCK1, HSD11B2, LGALS2, F2RL1, HOXB6, FGFR1, LRRFIP1, RBPMS, UCHL1, TOX3, SNRPB, SH3BGRL, COL4A5, SPON1, PLAAT3, CRIP1, CCR7, CA12, EGR3, KLK5, COL4A6, FN1, SDC2, MTUS1,
LRRC17, RCAN2, MEIS1, PTGIS, PRKCQ, RNF130, LAPTM4B, ACTN1, VAMP8, MATN2, SLC6A8, MYO6, BHMT2, DUSP6, HOXB2, TCEAL9, GRB14, SMCO4, ZMIZ1, SPRY1, NEDD9, IQGAP2, EGLN3, CXCL9, WDR26,
ZFP36L1, CCL19, DSP, LTB, ZMYND8, CD69, MGP, MPZL2, TACSTD2, TIAM1, EPCAM, FXYD2, PLA1A, NXN, HOXB7, SHROOM2, GULP1, CHKB, PRKCB, CEACAM1, PLBD1, LDOC1, FZD5, QPCT, IDH2,
TNFSF4, RAPSN, HELLS, KRT2, ZFYVE21, KRT1, CCNB1IP1, PDGFD, CD164, LRBA, COX7A1, NR2F2, HNMT, BPHL, DOCK4, THBS2, SETBP1, ATP6V1A, C1RL, ATXN1, POLR2D, CRK, RNF144A, DCK, TPM4,
BIRC3, GSTA4, FAM13A, MGRN1, APOD, CLU, VPS72, HPGD, SPINK2, ADGRG2, HUWE1, CLEC2B, CALD1, AK4, ESF1, MRS2, IDS, FKBP14, ALDH1A1, AKAP12, NPR1, ST6GAL1, XPO7, PARVA, PLPP1,
LORICRIN, NHS, LAMP5, BTG3, MYO1D, ANO1, RFTN1, CDS2, ARHGDIB, ACOT9, PLN, RNASE1, CRNKL1, AKR1B1, BMPR1A, PDCD4, TNS3, MEIS2, KLF6, SULT1C2, TMX4, SLC3A1, FGL2, S100A2, PEG10,
MAPK6, RDH11, ZNF544, LMO2, CCN2, TMPRSS4, MAGT1, IGF1, DUSP2, TMEM45A, LOXL1, TBL1X, CXCR4, SOAT1, NMT2, SNAP23, HDGFL3, GPR183, PXDN, MMP9, PALMD, SPR, SPINK5, PRSS8, PLIN3,
VAMP5, TUBA1A, HGD, LIMS1, IDH3B, IL6ST, ECI2, LRRC15, ATP6V0D1, SLIT2, ACKR3, CTSK, DDAH2, NPM3, DDOST, NFATC3, RANBP9, SLC27A2, ELOVL5, TRPM4, ABHD4, CNIH4, SNRPB2, THOC2, SINHCAF

Decreased expression (248):
ADI1, RB1, RTN2, XIC, CXCL5, EIF5A, ZIC1, IKBKE, MMP3, NEFH, TBX3, RBM34, SPRR3, S100P, PRR7, VAMP1, TFPI2, STC1, FKBP11, DUOX2, AQP3, GALC, TFF3, CCP110, PCDH9,
WNT5A, NTRK2, DEFA5, F12, FMO2, PI3, CXCL6, P2RX5, TM4SF1, CNTN1, OLFM4, GRIA2, CFD, BASP1, ROBO1, RCBTB2, JCHAIN, DSG3, CXCL8, TRIM36, BMP7, TCN1, E2F2, KRT15, TAGLN,
CEBPA, RCAN1, KRT5, CEMIP, RET, MYBPC1, GPRC5A, CXCL1, SPINK4, DLK1, KCNJ16, SERPINB4, MAP3K5, SMC1A, CYBA, SLC7A5, COQ8A, P3H2, BAMBI, LXN, NTS, TRIM29, IFRD2, GRK5, KRT13,
KIF2C, REG3A, ASS1, EEF1A2, MMP12, MET, PDE8B, ATP2A2, TFF1, TPBG, KRT6A, CRISPLD2, PDGFRA, LGR5, GGH, PKP1, CEACAM5, RHOBTB3, ASCL1, FOXF2, APLP2, CEACAM6, DAXX, ISL1, MT1M,
WIF1, CD302, MUC2, NLGN4X, EHD3, LRRN3, CD38, RND3, RGS4, ANXA6, XYLT1, SAT1, CRABP1, DEFA6, QSOX1, LRP4, TPM2, STMN2, LYPD3, SHOX2, PARP8, PTPRN2, ZBTB18, NUP85, NKX2-1,
XPOT, PCSK1, RARRES1, ATP1A2, MT1X, STC2, TSPO, NMRK1, SHQ1, POU4F1, KCNK12, MMP1, GPX2, TXNIP, LGALS3BP, REG1A, SORD, TNNT1, KRT19, SLC1A1, TAC1, CHST2, TRPA1, EDEM1, SCD,
ENO3, PTPRD, IL6, GNG11, LRP8, NSG2, SCGB1A1, SUSD4, SLC35D1, SLCO1B3, ITM2A, CYP1A2, COPS7A, KRT6B, CEBPB, IFI27, TTN, ATP8A1, KLHL41, PGBD5, CD1B, RASIP1, SERPINA1, PRKCA, C1QTNF1,
MZB1, WARS1, FAIM2, REG1B, DYNC1I1, CES1, GPA33, PDE4DIP, SFN, TCF20, TAGLN2, CTSE, CSGALNACT1, LUC7L2, PGAP3, RIMS3, NRCAM, GRWD1, SNAP25, PPBP, ADGRE1, GNG3, CDK5RAP3, ATP2B1, GREM1,
ZFC3H1, S100A6, MBOAT2, ATP5IF1, PARM1, PLAT, NEBL, PABPC4, NRXN2, MYL4, SLC35G2, PARP12, CDKN1A, FGF1, PLEKHJ1, ANXA1, SLC7A1, GINS3, IFI6, DKK3, IGFBP4, LGALS1, CDCA4, ZEB2, SLC16A2,
AVEN, HAT1, CHAC1, H2BC5, CTNND2, NELL2, SERPINB1, FOXF1, IRS2, MYH7B, SERPINB3, TGIF1, NDFIP1, HSPA8, FCN3, ATP5PD, SCD5, PID1, PRAME, TRAF3IP2, TBX2, SPRY2, SDC1

Link: https://ncbi.nlm.nih.gov/gene/84889
